Organism: Homo sapiens
Source: Harmonizome dataset LINCS L1000 CMAP Signatures of Differentially Expressed Genes for Small Molecules
Set type: small molecule perturbation
Association: gene-small molecule associations by differential expression of gene following small molecule perturbation
Measurement: gene expression by L1000 assay

Increased expression (136):
SYT17, FAXDC2, DNAJB2, GPR137B, MET, TPP1, TNS3, ZC2HC1A, FKBP1B, CEP57, H2AC25, CCNG2, SAT1, IGFBP7, SYNE3, PLAU, LAMC2, CDK19, RBKS, ARMCX1, FEZ1, DCN, PLAAT3, TM4SF1, G0S2,
MT1M, RTL8C, CD24, SSPN, IGFBP3, SOX9, FZD7, OPTN, FBLN1, JUP, ADGRG6, IRS1, LXN, ATP9A, KCNJ2, FHL1, MME, ABCC3, MT1X, GULP1, DKK3, AHNAK, RND3, HEBP2, TFPI,
TGM2, IFITM1, GPX4, CIRBP, ADIRF, ABCA1, DDAH2, ASAP2, EFNA1, ACKR3, JAG1, SLC35E2B, MT1F, F13A1, MTSS1, PPL, KLF7, PLXNA3, PTK2B, BPHL, VNN1, LTBP1, SRPX, ITGAV, DARS1,
ACTA2, ITGB4, ARMCX2, MXRA5, ZIC1, PSD3, GSN, EGFR, TIMP3, CYTH1, DIAPH2, PLPP3, MYL9, IGFBP6, LGALS3, CBLB, UBXN4, IDS, MGLL, NDRG1, SH3BGRL, PDGFC, RASGRP1, VEGFA, PXDN,
VAT1, MYO6, FAM114A1, EPAS1, AHNAK2, HMGA2, IL1R1, ZNF91, TPM1, PAPSS2, SEMA3C, GPX3, CAMLG, TNIP1, 1060P11.3, ERBB4, DUSP4, ZMIZ1, LDOC1, ANXA4, RRAS, MAP4K4, INHBA, ATP2B1, BNIP3L,
KIF5C, TFPI2, FBN1, GDI1, SERPINA3, SOX4, CD9, WNK1, MAP1B, EMP1, ADAM10

Decreased expression (94):
AMD1, ANP32E, APOBEC3B, AQP3, ASF1B, ATAD2, AURKA, BIRC5, BUB1, C1QBP, CCNA2, CCNF, CDC20, CDC25A, CDC6, CDCA3, CDK1, CDK2, CDKN2A, CEACAM1, CENPA, CKS2, CSE1L, CYCS, DBF4,
DDIT4, DNAJA1, DONSON, DTL, EXO1, EZH2, FEN1, FOXM1, GAL, GBP1, GGCT, GINS1, GINS2, GTSE1, HAT1, HSPH1, IMPA2, ITGAE, JMJD6, KIF18B, KIF20A, KPNA2, LBR, LIG1, LMNB1,
LRRC59, MCM10, MCM3, MCM5, MCM7, MELK, MKI67, MYBL2, MYCBP, NCAPG2, NOP56, PARP2, PBK, PLK1, PNN, POP5, PRC1, PSAT1, RFC2, RFC3, RFC5, RPA2, RRM2, RRS1, RUNX3,
SKP2, SMC4, SNAP25, SUB1, SUV39H1, TFAM, TFAP2C, TIMELESS, TMEM97, TMPO, TPX2, TRA2B, TRIP13, TYMS, U2AF1, UBE2S, VRK1, YRDC, ZWINT

Gene list: BRD-A45498368_WYE-125132_MCF10A_24_h_0.37_um
